# BRD-K99252563_QL-XII-47_BT20_24_h_1.11_um

Organism: Homo sapiens
Source: Harmonizome dataset LINCS L1000 CMAP Signatures of Differentially Expressed Genes for Small Molecules
Set type: small molecule perturbation
Association: gene-small molecule associations by differential expression of gene following small molecule perturbation
Measurement: gene expression by L1000 assay

Increased expression (196):
1060P11.3 ABCA1 ABHD4 ACSL1 ADAMTS5 AHNAK2 AKR1C3 AMOTL2 ANG ANKRD12 ANXA1 ANXA5 ARAP2 ARL8B ATF3 ATF4 ATP2B1 AZGP1 BHLHE41 BTG1 CD44 CD55 CDK12 CDKN1B CDKN2AIP
CEBPZ CHI3L1 CLC CLK4 CLU CRBN CXCL14 CXCL8 CYLD CYP1A1 CYP1B1 CYTIP DCP1A DDB2 DDIT3 DDX21 DDX52 DNAJB2 DNAJB9 DNAJC6 DNTTIP2 DUSP1 DUSP14 EAPP EFNA1
EGFR EIF1AY EMC3 EPCAM FEM1C FGF13 FOSL1 FOSL2 FOXJ3 FOXO1 FXYD3 GABARAPL1 GABPB1 GADD45A GADD45B GALC GDF15 GEM GLRX GTF2B H1-0 H1-2 H2AC6 H2BC12 H2BC12L
H2BC4 H2BC5 H2BC6 H2BC7 H2BC9 H4C8 HBEGF HES1 HMOX1 IER3 IFITM1 IFRD1 IGF1R IGF2BP2 IGF2BP3 IRS2 ISG20 ITGA6 JMJD1C KDM3A KDM5A KDM5B KDSR KEAP1 KLF10
KLF4 KLF7 KLHL21 KLHL24 KRT16 KRT17 KRT6B KYNU LGALS3 LIF MAFF MARCHF7 MMP3 MT1F MT1G MT1H MT1X MYC N4BP2L2 NCOA2 NEFL NFATC3 NFE2L2 NGDN NR3C1
NR4A3 NRBF2 NUP58 OSER1 P4HTM PDLIM4 PDZK1IP1 PEG3 PER2 PHF20L1 PHF3 PHLDA1 PHLPP1 PIK3IP1 PLIN2 PLPP3 POLI PSPC1 PTBP2 QPCT RBM15 RBM34 RCOR3 RIOK3 RLF
RNASE4 RNMT RRS1 RYBP S100P SAT1 SC5D SDC4 SEC62 SIK3 SIRT1 SLC19A2 SLC2A3 SLC30A1 SLC31A2 SLC48A1 SLCO4A1 SNAPC1 SNX11 SOCS2 SOX9 SQSTM1 SRRM2 STK26 STK38L
TBC1D15 TCN1 TERF2IP TGIF1 TNFAIP6 TNFRSF12A TSG101 TUBB2A TUFT1 TUT7 TXNL4B UBR4 UTP14A YTHDC1 YTHDF3 ZBTB18 ZMYM2 ZNF24 ZNF274 ZNF451 ZNF586

Decreased expression (135):
- CALU (calumenin)
- SMC1A (structural maintenance of chromosomes 1A)
- ABAT (4-aminobutyrate aminotransferase)
- ASPM (assembly factor for spindle microtubules)
- IDH1 (isocitrate dehydrogenase (NADP(+)) 1)
- KAZN (kazrin, periplakin interacting protein)
- TMEM47 (transmembrane protein 47)
- SCARB2 (scavenger receptor class B member 2)
- TUSC3 (tumor suppressor candidate 3)
- HSPB1 (heat shock protein family B (small) member 1)
- BCHE (butyrylcholinesterase)
- CENPF (centromere protein F)
- SCD (stearoyl-CoA desaturase)
- TMPO (thymopoietin)
- ITGA4 (integrin subunit alpha 4)
- MCAM (melanoma cell adhesion molecule)
- CLIC4 (CLIC family member 4)
- KPNA2 (karyopherin subunit alpha 2)
- PARP1 (poly(ADP-ribose) polymerase 1)
- DAG1 (dystroglycan 1)
- RARRES1 (retinoic acid receptor responder 1)
- PAPSS2 (3'-phosphoadenosine 5'-phosphosulfate synthase 2)
- SEPTIN11 (septin 11)
- CALD1 (caldesmon 1)
- HMG20B (high mobility group 20B)
- MOB1A (MOB kinase activator 1A)
- LAMB1 (laminin subunit beta 1)
- ALCAM (activated leukocyte cell adhesion molecule)
- LIPA (lipase A, lysosomal acid type)
- MBOAT7 (membrane bound acylglycerophosphatidylinositol O-acyltransferase MBOAT7)
- TYMS (thymidylate synthetase)
- NDUFB2 (NADH:ubiquinone oxidoreductase subunit B2)
- TRAK2 (trafficking kinesin protein 2)
- ADAM10 (ADAM metallopeptidase domain 10)
- RCN1 (reticulocalbin 1)
- STMN1 (stathmin 1)
- MEIS2 (Meis homeobox 2)
- GTSE1 (G2 and S-phase expressed 1)
- SLC2A4RG (SLC2A4 regulator)
- RGS4 (regulator of G protein signaling 4)
- SKP2 (S-phase kinase associated protein 2)
- PSAT1 (phosphoserine aminotransferase 1)
- TARBP1 (tRNA guanosine 2 -O-methyltransferase TARBP1)
- ADA (adenosine deaminase)
- LYPLA1 (lysophospholipase 1)
- MTHFD2 (methylenetetrahydrofolate dehydrogenase (NADP+ dependent) 2, methenyltetrahydrofolate cyclohydrolase)
- PHGDH (phosphoglycerate dehydrogenase)
- YWHAB (tyrosine 3-monooxygenase/tryptophan 5-monooxygenase activation protein beta)
- CEP55 (centrosomal protein 55)
- PDIA4 (protein disulfide isomerase family A member 4)
- PRMT2 (protein arginine methyltransferase 2)
- AURKA (aurora kinase A)
- RTN1 (reticulon 1)
- DLGAP5 (DLG associated protein 5)
- CDK1 (cyclin dependent kinase 1)
- PTGIS (prostaglandin I2 synthase)
- TFDP1 (transcription factor Dp-1)
- CBX1 (chromobox 1)
- CALM3 (calmodulin 3)
- PSCA (prostate stem cell antigen)
- TMED10 (transmembrane p24 trafficking protein 10)
- SLC15A2 (solute carrier family 15 member 2)
- PLAAT4 (phospholipase A and acyltransferase 4)
- HPGD (15-hydroxyprostaglandin dehydrogenase)
- ICMT (isoprenylcysteine carboxyl methyltransferase)
- CCNA2 (cyclin A2)
- STS (steroid sulfatase)
- PLCB3 (phospholipase C beta 3)
- CXCL12 (C-X-C motif chemokine ligand 12)
- DNAJA1 (DnaJ heat shock protein family (Hsp40) member A1)
- TUBB (tubulin beta class I)
- NEK2 (NIMA related kinase 2)
- CALM1 (calmodulin 1)
- TIMELESS (timeless circadian regulator)
- GNB1 (G protein subunit beta 1)
- MPRIP (myosin phosphatase Rho interacting protein)
- UBE2J1 (ubiquitin conjugating enzyme E2 J1)
- CHST15 (carbohydrate sulfotransferase 15)
- LIG1 (DNA ligase 1)
- SLN (sarcolipin)
- EMP2 (epithelial membrane protein 2)
- SELENOW (selenoprotein W)
- ISYNA1 (inositol-3-phosphate synthase 1)
- ARL4C (ARF like GTPase 4C)
- TPM4 (tropomyosin 4)
- TMEM97 (transmembrane protein 97)
- DPYSL2 (dihydropyrimidinase like 2)
- SDC1 (syndecan 1)
- RRM2 (ribonucleotide reductase regulatory subunit M2)
- FHL1 (four and a half LIM domains 1)
- NXN (nucleoredoxin)
- CTSZ (cathepsin Z)
- MAL (mal, T cell differentiation protein (MAL blood group))
- GLDC (glycine decarboxylase)
- ATP2A3 (ATPase sarcoplasmic/endoplasmic reticulum Ca2+ transporting 3)
- RAP2A (RAP2A, member of RAS oncogene family)
- KIF20A (kinesin family member 20A)
- TRIP13 (thyroid hormone receptor interactor 13)
- BIRC5 (baculoviral IAP repeat containing 5)
- TTC3 (tetratricopeptide repeat domain 3)
- PTGDS (prostaglandin D2 synthase)
- MYBL2 (MYB proto-oncogene like 2)
- C14orf132 (chromosome 14 open reading frame 132)
- TWF2 (twinfilin actin binding protein 2)
- GPD1L (glycerol-3-phosphate dehydrogenase 1 like)
- PBK (PDZ binding kinase)
- DDIT4 (DNA damage inducible transcript 4)
- PXDN (peroxidasin)
- ENO1 (enolase 1)
- MYH10 (myosin heavy chain 10)
- NR2F1 (nuclear receptor subfamily 2 group F member 1)
- MYBPC1 (myosin binding protein C1)
- PPP1R3C (protein phosphatase 1 regulatory subunit 3C)
- LMNB2 (lamin B2)
- NES (nestin)
- LMNB1 (lamin B1)
- PRKCD (protein kinase C delta)
- MAT2A (methionine adenosyltransferase 2A)
- SMC4 (structural maintenance of chromosomes 4)
- KRT19 (keratin 19)
- MAOB (monoamine oxidase B)
- MYCBP (MYC binding protein)
- HADH (hydroxyacyl-CoA dehydrogenase)
- PLK1 (polo like kinase 1)
- PLOD1 (procollagen-lysine,2-oxoglutarate 5-dioxygenase 1)
- IGSF3 (immunoglobulin superfamily member 3)
- NR2F2 (nuclear receptor subfamily 2 group F member 2)
- HSPA8 (heat shock protein family A (Hsp70) member 8)
- CDC20 (cell division cycle 20)
- DEPDC1 (DEP domain containing 1)
- LGALS3BP (galectin 3 binding protein)
- NCAPG2 (non-SMC condensin II complex subunit G2)
- CCNG1 (cyclin G1)
- TOP2A (DNA topoisomerase II alpha)
- DHRS2 (dehydrogenase/reductase 2)
